Organism: Homo sapiens
Source: Harmonizome dataset CMAP Signatures of Differentially Expressed Genes for Small Molecules
Set type: small molecule perturbation
Association: gene-small molecule associations by differential expression of gene following small molecule perturbation
Measurement: gene expression by microarray

Increased expression (100):
- A2M (alpha-2-macroglobulin)
- AGAP2 (ArfGAP with GTPase domain, ankyrin repeat and PH domain 2)
- ALDH7A1 (aldehyde dehydrogenase 7 family member A1)
- ALK (ALK receptor tyrosine kinase)
- APC (APC regulator of Wnt signaling pathway)
- AQP3 (aquaporin 3 (Gill blood group))
- AREG (amphiregulin)
- ARHGEF11 (Rho guanine nucleotide exchange factor 11)
- ARHGEF38 (Rho guanine nucleotide exchange factor 38)
- BCL2L1 (BCL2 like 1)
- CD22 (CD22 molecule)
- CD40 (CD40 molecule)
- CDCP1 (CUB domain containing protein 1)
- CEACAM21 (CEA cell adhesion molecule 21)
- CEP250 (centrosomal protein 250)
- CFAP74 (cilia and flagella associated protein 74)
- CLCA2 (chloride channel accessory 2)
- CLCN1 (chloride voltage-gated channel 1)
- CLDN17 (claudin 17)
- CNMD (chondromodulin)
- CPLANE2 (ciliogenesis and planar polarity effector complex subunit 2)
- CRTC1 (CREB regulated transcription coactivator 1)
- CYP2W1 (cytochrome P450 family 2 subfamily W member 1)
- DAG1 (dystroglycan 1)
- DDR1-DT (DDR1 divergent transcript)
- DDX28 (DEAD-box helicase 28)
- DDX51 (DEAD-box helicase 51)
- DMTN (dematin actin binding protein)
- DNAJA4 (DnaJ heat shock protein family (Hsp40) member A4)
- DNAJB5 (DnaJ heat shock protein family (Hsp40) member B5)
- DUSP4 (dual specificity phosphatase 4)
- ENTPD7 (ectonucleoside triphosphate diphosphohydrolase 7)
- EREG (epiregulin)
- ESR1 (estrogen receptor 1)
- FAIM2 (Fas apoptotic inhibitory molecule 2)
- FASLG (Fas ligand)
- FBXO31 (F-box protein 31)
- FGFR1 (fibroblast growth factor receptor 1)
- FST (follistatin)
- GABBR2 (gamma-aminobutyric acid type B receptor subunit 2)
- GDAP1L1 (ganglioside induced differentiation associated protein 1 like 1)
- GFRA1 (GDNF family receptor alpha 1)
- GK2 (glycerol kinase 2)
- GPR137 (G protein-coupled receptor 137)
- GSPT1 (G1 to S phase transition 1)
- HAB1
- HIF3A (hypoxia inducible factor 3 subunit alpha)
- HLA-DOA (major histocompatibility complex, class II, DO alpha)
- HROB (homologous recombination factor with OB-fold)
- HUS1 (HUS1 checkpoint clamp component)
- ITGA2B (integrin subunit alpha 2b)
- KAT8 (lysine acetyltransferase 8)
- KIF1C (kinesin family member 1C)
- KLK7 (kallikrein related peptidase 7)
- KPNA5 (karyopherin subunit alpha 5)
- KRT24 (keratin 24)
- LMF1 (lipase maturation factor 1)
- MAGEA8 (MAGE family member A8)
- MCAM (melanoma cell adhesion molecule)
- MED31 (mediator complex subunit 31)
- MGC2889 (uncharacterized protein MGC2889)
- MYL10 (myosin light chain 10)
- NECTIN1 (nectin cell adhesion molecule 1)
- NF2 (NF2, moesin-ezrin-radixin like (MERLIN) tumor suppressor)
- NLRP1 (NLR family pyrin domain containing 1)
- NUP188 (nucleoporin 188)
- OPTN (optineurin)
- PADI1 (peptidyl arginine deiminase 1)
- PAIP2B (poly(A) binding protein interacting protein 2B)
- PBX1 (PBX homeobox 1)
- PDGFA (platelet derived growth factor subunit A)
- PIN1P1 (peptidylprolyl cis/trans isomerase, NIMA-interacting 1 pseudogene 1)
- PLCH1 (phospholipase C eta 1)
- PRKCA (protein kinase C alpha)
- PRR5L (proline rich 5 like)
- PVR (PVR cell adhesion molecule)
- REC8 (REC8 meiotic cohesin complex component)
- ROM1 (retinal outer segment membrane protein 1)
- ROR2 (ROR family WNT receptor 2)
- SGK2 (serum/glucocorticoid regulated kinase 2)
- SLC16A5 (solute carrier family 16 member 5)
- SLC22A5 (solute carrier family 22 member 5)
- SLC24A3 (solute carrier family 24 member 3)
- SLC30A10 (solute carrier family 30 member 10)
- SOCS7 (suppressor of cytokine signaling 7)
- SP1 (Sp1 transcription factor)
- SPOCK2 (SPARC (osteonectin), cwcv and kazal like domains proteoglycan 2)
- SPPL2B (signal peptide peptidase like 2B)
- SPTAN1 (spectrin alpha, non-erythrocytic 1)
- TAGLN3 (transgelin 3)
- TCEAL9 (transcription elongation factor A like 9)
- TIMELESS (timeless circadian regulator)
- TRPC2 (transient receptor potential cation channel subfamily C member 2 (pseudogene))
- TSKS (testis specific serine kinase substrate)
- TSPAN4 (tetraspanin 4)
- USP29 (ubiquitin specific peptidase 29)
- WDR55 (WD repeat domain 55)
- XIST (X inactive specific transcript)
- YLPM1 (YLP motif containing 1)
- ZMIZ2 (zinc finger MIZ-type containing 2)

Decreased expression (99):
LYPLA2P1, GPR20, PGBD5, MAGEF1, CDR2L, MVP, ZNF324, IL24, KIF17, AOAH, ZFP37, BBS1, MAPK3, ACOX2, NAA80, ZNF428, LOC100287590, SGCE, KCNS1, PGP, HEMK2, DUSP8, SCGB2A2, PCYOX1, CCDC9,
EYA3, DGKE, UPB1, SMUG1, PARP16, CRMP1, BSPRY, BTF3P12, GSDME, CRY2, GABRR2, MAP3K2, FKBP14, OR1G1, KLF2, CCL20, ZNF675, ENO2, EMILIN2, LTC4S, LOC390998, H4C1, ZNF329, MTMR12, TEX15,
BGLAP, TCTN1, ST8SIA4, APOL6, MINAR1, DYNC2I1, TMEM212, NPIPB15, OLR1, HOXA5, KANSL1L, GTF2A1, APOBEC1, H2BC15, CRABP2, CTSD, SIRT6, ABCC6, PWAR5, TGFBRAP1, INF2, C22orf46P, SNX16, TMEM120B, ATG10,
TAOK1, PITX2, PDE12, CIAO3, HTR1B, STEEP1, RASAL1, CBR3, MRNIP, USP32, DZANK1, ZC2HC1A, TTLL1, COLQ, KDM8, MINDY1, ZFYVE16, RTL8A, RHBDF1, SCUBE3, CTSV, HDHD3, OPA3, FAM86C1P

Set: azaperone-6151
